CPC004 A375 6H-mycophenolic acid-10.0
Homo sapiens, Enrichr library LINCS L1000 Chem Pert

Set type: genes differentially expressed after treatment with a drug or compound
Resource: https://clue.io/

Up-regulated or higher (42):
ABCB6 ACAT2 ADRA1A ALOX5AP ANO10 ANXA11 APEH ARL4A AURKA BBS4 BCL2L13 BECN1 BID BZW1 C6orf62 CACYBP CAPN10 CEP97 COX7C CPA2 DDB2 DOK4 DTNB FAM234B FAS
GNL3L HLA-F-AS1 HLTF IFT81 IL6ST ITCH LDAH MTMR7 NRF1 PSMG1 RRN3 STXBP1 TMEM258 ZNF821 ZNF83 ZNF862 ZNF91

Down-regulated or lower (45):
DDR2, DEFB1, ZNHIT3, ZSCAN12, DAXX, ZSCAN16, CNOT7, ZNHIT1, HBB, ZRSR2, PPP2R5D, DTX2, C2CD2, DDR1, ZNF79, MELK, CNIH1, HSPH1, IGF1R, ZNF787, SOX11, FAM149B1, ZP2, ZNF768, CHMP1B,
ARHGAP33, AOX1, TCP1, ASB1, ZZEF1, EGFR, CISD1, PHGDH, ZNF93, TBC1D31, KRT31, ADM, CHRNG, XPNPEP2, CCL5, ZYX, NREP, TM4SF1, CDKL5, MTCL1
